Gene set: CPC017 HT29 6H-jte 907-10.0
Species: Homo sapiens
Database: Enrichr library LINCS L1000 Chem Pert
Set type: genes differentially expressed after treatment with a drug or compound
Resource: https://clue.io/

Up-regulated or higher (18):
- CDC14A (cell division cycle 14A)
- CLEC7A (C-type lectin domain containing 7A)
- ADAMTS8 (ADAM metallopeptidase with thrombospondin type 1 motif 8)
- CCDC144A (coiled-coil domain containing 144A)
- CPS1-IT1 (CPS1 intronic transcript 1)
- ATP11B (ATPase phospholipid transporting 11B (putative))
- EIF5A (eukaryotic translation initiation factor 5A)
- HTR2C (5-hydroxytryptamine receptor 2C)
- ASAP3 (ArfGAP with SH3 domain, ankyrin repeat and PH domain 3)
- BMP8B (bone morphogenetic protein 8b)
- EPN2 (epsin 2)
- DDX28 (DEAD-box helicase 28)
- CDH6 (cadherin 6)
- BUB1 (BUB1 mitotic checkpoint serine/threonine kinase)
- PLS1 (plastin 1)
- CDV3 (CDV3 homolog)
- DNPH1 (2'-deoxynucleoside 5'-phosphate N-hydrolase 1)
- AAK1 (AP2 associated kinase 1)

Down-regulated or lower (17):
TRPM3 CCKBR NPRL2 CORO1A KLHL26 SPICE1 SIGLEC8 KIAA0319L IPO7 ZNF787 NOS3 RASGRP2 ZNHIT3 APOE AMDHD2 LHCGR HMBS
